Organism: Homo sapiens
Source: Harmonizome dataset LINCS L1000 CMAP Chemical Perturbation Consensus Signatures
Set type: small molecule perturbation
Association: gene-small molecule associations by differential expression of gene following small molecule perturbation
Measurement: gene expression by L1000 assay

Increased expression (269):
NINJ2, TIMM22, APOC2, HOPX, LOC283683, FEZ1, IVL, ECE2, ATP2B3, GPR135, COLGALT2, PLA2G10, TLK2, FOXL1, ACSS3, PGC, CTNND2, CRCT1, CHI3L1, AVP, APOE, AP1S2, GAP43, CYP2C9, ZBTB35,
SSUH2, CD9, SCN1B, NT5M, RPS14P3, CTSE, KLK12, F3, KLK14, CHKA, OTOR, AGT, DIXDC1, SLC6A14, GPM6B, SMAD7, TSC22D2, TNFRSF17, PLXNA2, CADM3-AS1, FNDC8, CAPN9, PCDHB11, MTERF3, SATB2,
SOD3, IL18, EMILIN1, FAM110D, C1S, KCNMB1, ITGA7, ATP1A2, CNP, SACK1E, TZMP1, ARPC5L, MAST1, ZIC1, RPH3A, FZD8, CORO2B, PEX5, PTGDS, C11orf21, CLDN18, GSN, PDLIM4, CRLF1, MANF,
SSR4, SPRR1A, BEST1, ATP1A3, SLC1A3, FFAR3, HAPLN2, RITA1, HTRA1, ICAM4, TMEM35A, ST3GAL4, C1orf54, RPL38, ACHE, GLT8D2, PENK, TRIM62, LY6D, ACSBG1, PIEZO2, CNN1, NYX, CAPN10, IL21R,
NRL, SLC35A3, S100P, UQCRQ, DNAH17, FNDC4, ATOX1, PIP4K2A, RHOH, SPOCK2, TBX4, RPL36, EMC6, ZNF362, LMOD1, LIM2, RPL35, GFRA3, MYH11, APOBEC3B, CST3, COX6A1, APOC1, GFI1B, CHRNA9,
CD27, ZNF536, SPINK5, WFDC1, FKBP1B, PRKACB, MYL1, PTCH2, CDO1, SLIT2, XYLT1, DNAH3, SOWAHC, MCAM, GPER1, CCSER2, TM4SF1, FAU, RPL26, CDKN1C, CWH43, CATSPERG, CYP2C18, SPHK1, DCHS1,
IL12RB2, GID4, RPS27A, ZBTB16, CHRNE, POU3F1, POU2AF1, PDGFA, PDZD7, TMEM258, JAM3, RAMP3, MAPRE2, SEPTIN4, CCL19, PKP1, CLIC3, SCARA3, RHOBTB2, SOX2, ITIH2, BRPF1, OGG1, ANKRD40, KCMF1,
TUBD1, PSPC1, H2BC13, NDRG4, CYTL1, GJD2, DHRS7, CHST8, AHCYL2, EPHX3, SPRR1B, NPC2, OSMR, ATP8A1, BAALC, SERPINA7, CADM3, TAC3, GAREM1, FXYD6, KCNK12, NACAD, GRIK5, MZB1, PTDSS2,
PCLAF, PDE4D, GJB3, KRT16, ARHGEF4, PDIA2, RPA4, RAB6B, LMTK1, MRPL52, UBAP1, GPX7, PLEKHO2, ABHD3, FASLG, PDE7B, SCNN1D, PCDH7, SOX21, SPRR2B, ARL8B, ORM1, KRT75, RXFP3, ALX3,
GFAP, TLE1, XK, CAMLG, GRB10, PPP2R2B, ELN, RAB40AL, ISG20, IP6K2, ROBO4, ZNF750, CD82, KANSL1L, NLGN3, ZBTB38, USP19, PGM5, MED13, GAS7, LAMP5, PIK3CA, NXPE3, BCAS1, ACSM1,
ZNF365, SEC14L5, PIK3C2A, TRAT1, CA2, KRT6A, SULT2B1, TAGLN, ITGA9, CRTAM, DES, PLAG1, SERPINF1, CALCA, RPL7A, NCDN, PCDHGA3, SULT1C2, SLC66A2

Decreased expression (271):
EFCAB14, STX4, FAT1, TRIM38, FRK, RAPGEF3, HMGCL, ORAI3, CIAO3, CBX5, PLEKHS1, PCLO, RNPEP, ZNF204P, GDI2, UBA7, GRIK2, KIAA0040, ARHGAP45, NDUFB2-AS1, CTCF, IFT70A, DHX38, PRSS21, MID1IP1,
LARP4B, PPP1R1A, RARS1, UBE2I, DPEP1, MME, TMCO1, PCCA, CIITA, SLC11A1, CACNA1D, TSPYL5, YBX2, POU4F1, ASCC3, CNTN5, ANKEF1, PFKFB3, ZNF415, HCFC1, SLC6A2, HK3, ADAMTSL4, NFATC2IP, ARRB2,
HNRNPH3, ENPEP, QRSL1, PRR13, FABP6, DGLUCY, PRKACA, PTPN13, DNAL4, RAD23A, YJU2B, UBA5, PPP2R3A, MR1, TRIM27, GHR, SEC14L1P1, PEX2, PTPRO, RBM5, PRPF3, CNOT4, XIAP, CRAT, THAP7,
TRO, EIF2B5, SEMA3C, RPGRIP1L, GHRH, NASP, DGKA, TRMT5, DDX25, SPG7, ME1, EGLN3, NR0B1, TUT1, GRIA3, EMILIN2, DUS2, SRSF3, PTPN18, LUC7L2, PMM2, PA2G4, PAFAH2, ADGRL1, MRS2,
XPO6, ANKRD6, RGP1, GMIP, CDH17, LPAR2, EDC4, SEPHS1, WWP2, LAIR1, BLMH, CCL7, C5AR1, ACKR4, GGA2, COASY, GRK3, SMARCD2, KARS1, HDHD5, PTGER3, PLA2G12A, GABRB3, THRA, COPZ1,
TRA2B, NOTCH4, IBTK, PSMB2, GBE1, ZMYM6, SRSF7, AMMECR1, APAF1, IKBKB, WDR91, ORC2, AMPD2, NECAP2, PTPN6, CBY1, MCCC1, FAM66D, SMARCB1, PDHX, ISYNA1, LGALS9, KCNH6, CLDN14, NUP133,
HMGN4, CLCN5, ASPHD1, DCAF15, TRIM14, PTGIR, CRMP1, CYP4B1, TCF4, DLK2, ACSM3, FMO1, GTF2H4, DLL3, FMNL1, TNPO3, PBX1, PLCB4, STK10, IFT38, PTH2R, GABBR1, OS9, GLS2, AMIGO2,
EXT2, PPIF, AIFM1, MTCL2, TDRD12, TRAM2, ARHGAP4, EIF2B3, ACP2, PKP2, PCDHA2, LINS1, NFIX, LUC7L, ACAP2, TBXAS1, CTDNEP1, FBXL5, LEP, DUSP26, SHMT2, PPFIBP1, MSL1, LRRC40, SLC3A1,
DNMT1, BRD7, BUB3, PRSS16, DHX16, ALDH9A1, USP10, FNBP1L, ABCA3, NBEAL2, TYW2, KIN, HSP90AB1, QSER1, API5, ZDHHC17, THNSL1, MXRA5, INHBB, SRRM2, ZBED5, SEC13, SF3A3, GLG1, PAN2,
FPR2, YME1L1, PLA2R1, ZNF638, SLC25A1, ERAP2, PCBD1, PDXDC1, USH1C, SPAG8, APBB1IP, ZNF395, ADGRA3, PKM, ZNF112, ACOT11, MC4R, NETO2, CD2BP2, BABAM1, MAP9, ZNF266, LNPEP, CHST1, CD36,
DDC, RBMX, PRKD1, CFAP298, CBS, CYP2C19, RAP1B, CLK2, DLGAP1, EBNA1BP2, DDX19A, HS2ST1, PHKB, CDC25B, SGCG, RUSF1, MCM3, UTP14A, KRT19, DNTT, HNRNPU

Set: BRD-K90475322
